Gene list: SLK knockdown 96h A375
Species: Homo sapiens
Database: Enrichr library L1000 Kinase and GPCR Perturbations
Set type: genes differentially expressed after knockdown, knockout, mutation or overexpression of the named gene
Resource: https://clue.io/

Up-regulated or higher (300):
CACNA1G, GRIA4, VAC14, YTHDF3, KCNC4, GH2, KIAA0319, CHRNA6, RAPSN, PLCH2, OBP2A, VDR, GUCY1B2, RXFP3, PTPN1, MAU2, FGF18, LINC02249, GHSR, SAA3P, TSPAN3, OR2F1, PPARD, OR10J1, POLR1C,
CHRNB4, GNAT1, SPIN2A, DBH, CHRND, TAS2R8, ZNF614, PLEKHG3, ADCY1, MUSK, IL4, CRYBA2, PAX4, SLC22A13, CCDC33, PVT1, ACVR1B, KCND3, DHX34, DOCK5, SH3BP2, INSRR, VENTXP1, P2RY4, SLC6A2,
NPY2R, KISS1, A4GNT, HAPLN2, OR7A10, KIR2DS4, GBX1, POU3F1, KLHL35, C14ORF56, HNF4G, GHRHR, ZNF764, FOXD2, SLC45A2, ZNF79, GPR39, FAM163A, BTRC, H2BC13, DISC1, KPLCE, VENTX, FSTL4, OCM2,
EFNA2, FGF16, PHLDB1, GJA9, LOC100093698, FLJ20712, LRRN2, ASB1, GCM1, MAL, PKDREJ, TP53AIP1, MEAK7, LOC284244, TEF, SUPT7L, RCVRN, SPATA2, IFT56, C13ORF41, PDGFB, GPR173, OR7C1, DRD2, BPY2,
FUT9, SLC7A4, GPATCH4, MGAT3, OSBPL7, KRTAP2-4, GPR50, ADAMTSL2, ADRA1D, CRYGB, PLA2R1, HTR1A, ETV2, GNG13, ZNF3, TACR1, INHBC, MTRF1L, LRCH1, LOC100131532, PKD1L1-AS1, HCAR3, TTC22, ICOSLG, MAP2K7,
SLC19A4P, HCG4, GPR135, CHRNA3, AP2A2, HTR1D, ALK, GRIN1, PCDHGA9, FLJ13224, NPHS1, NEUROD4, EMX1, ATXN7L1, TNFRSF4, NPHP4, KRT84, HLA-DRB4, PHOX2A, SLC2A4, GABPB1, PBOV1, SYNJ2, KIF26B, NDUFAF5,
MAGEC3, NPVF, RBPJL, EFCC1, DAGLA, OR3A1, PSORS1C1, MOCS3, ZNF771, MAPKBP1, ZNF460, TAS2R7, ZNF212, PTGER1, FZD9, OR2J3, GATA2, FSHB, ACKR5, REL, CSHL1, FASTKD2, LOC730227, ASIC2, MYF5,
RRN3P1, H4C7, TECTA, PRDM11, LOC79015, OR6A2, LHX3, IL10, GUCY2F, HOXD9, NSUN7, MYCNOS, LOC92249, ZNF440, NEU3, MARK2, PCDHB1, HES2, PAPPA2, MOS, NPHP1, PCDHGA3, FOXE3, DCAF4, RLBP1,
KLHL25, PITX3, NHLH2, KIAA0408, ZSWIM1, MAML3, PDZD7, POU3F3, KDM6B, CCDC40, SIKE1, HS3ST3B1, DNAH2, ZNF112, HSD17B14, PDIA2, TNN, CRHR1, RUNX1, SMURF1, MIP, RAX, ECE2, MRPL41, OR2S2,
KRT37, HCRTR1, FRMD1, MTERF4, CRYGA, IL4R, KCNK7, ANKLE2, FFAR3, RS1, FAH, PCDHGA1, GABARAPL3, CYP2A13, PRKCQ, INPP1, WNT1, CSH1, MYO7B, BTN2A3P, ALX3, H3C12, OPRD1, CFAP46, C3orf36,
SP3P, KRTAP1-3, SARDH, LAMB4, SIGLEC8, PLOD3, OPN1SW, PRKN, GPS2, MLN, P2RX2, HCN4, MYEF2, WNT3, AJAP1, TTC38, GJC2, SIRT4, RPS6KA6, WNT2B, DRD3, NR5A1, VWA7, SLC66A3, ZNF550,
SH2D3A, GABRA4, GH1, FOXB1, CHAT, CRHR2, DDX28, CTAGE11P, CRYAA, PITPNM3, KCNE1, TSNAXIP1, FBXW10B, MAPK4, AMPD3, ZNF343, GRIK4, MOGAT2, GCKR, ZZEF1, CSH2, KLHL9, RAB40AL, H4C4, CHRM5

Down-regulated or lower (300):
LILRA6 CD101 SOX30 RPL27 SQSTM1 SIRT5 RAB11FIP3 TAF4 POU6F1 SIGLEC5 PRUNE1 APOBEC3F KALRN PRDM5 ANKZF1 STX17 SLC8A2 CDC14B CERNA1 ACTG1 CYLC1 NGB TMEM212 ADAM19 FAM149B1
PACC1 PRM1 NUP214 CNOT8 PKD2L1 EFCAB11 KIF1C CFAP74 MAN1A2 SPATA31C2 CRYGC CENPM NEK2 DNAAF8 NKX6-1 RPA2 LIMD1 CFL1 STK11 PGP RNF122 KCNV1 TUB MYH15 BRD8
RPA1 NACA2 LSM3 PPIA RPL7A TBPL1 MTMR8 BUB1 GHRH OR7E19P PYCR3 RPS29 FSCN3 CREBBP C10orf95 TRAIP HRH4 KIF4A ASPH TACC3 LDHAL6B CAMK2A TADA3 SPACA1 CNGB3
MMP27 ZNF385D SSX3 PPM1G ABCG4 STUB1 ETV3 CCL16 P2RY1 GLP1R PGRMC1 TRIM17 MEGF9 TRMO MLST8 G3BP2 ASMT ITGB3 LRRC37BP1 RPS19 SFI1 DNAH3 GP6 RAB26 KRT3
COPS7B BMP2K ROS1 LOC81691 RPS18 NACA4P RPS3 CABP5 NSD1 MORC1 UBC PLA2G3 TOP2A SP140 SMIM2 PRKAA2 PIGO DUX4L8 TEDC2 TMEM209 ZBTB25 PAGR1 B4GALT7 RPL21 DTNB
CENPF RPS13 KCNA4 NOL12 IMPG2 CDK5RAP2 DDR1-DT RPL3 FBXO5 CDC5L FAM114A2 CDC20 LINC01587 ELOVL6 FGF17 SOX2 LOC647070 DCLK2 ZNF671 CAPN11 TCF3 KPNB1 EEF1G THTPA ACTR1B
KIF2C SPN CDK10 GRIA3 C22orf46P PSMB2 IRGC CCDC86 TFDP3 UBA6 LILRA1 H2AX MRPL19 AMOT CLCN3 MAGEB4 SPAG11A HGH1 HMMR APAF1 PCDHGB6 ACRV1 SIRPB1 HDGFL3 CHRNA2
GJA8 RPL23AP53 FOXP3 HOXB9 PLCH1 UTY CCHCR1 CANX KLF8 ATF6B ADCY10 CDY1 GAB1 MTHFR TROAP MEFV CFAP70 TSR3 PPEF2 EXOG RPS10 KIF22 SLC2A8 CCDC144A AKIRIN2-AS1
FRS3 RHOT2 LARGE1 UBXN6 TLR6 CRYBB2 RPS2 NRXN1 PHAF1 SHC3 UBL4A COQ8B LOC644450 NPTXR HMGB1 BTBD7 ERCC4 FOXL1 TELO2 PPP4R4 PLK4 DEFB126 TMLHE PADI4 TK2
PCYT1B SLC19A1 EDDM3A TUBB1 GAPDH HEMK1 FANCA AKAP6 FAABTP MXD3 SLC30A5 HDAC6 RALA PRPSAP2 SVEP1 ADAM22 CLDN9 IFNA7 ECH1 RPL24 CACNA1I LAP3 NAGA ELK4 SUV39H1
EEF1A1 MRPL20 SCN7A ARR3 RAB3IL1 CRLF3 TLX1 HJURP HTR6 POLQ CEP97 CSPG5 RPL41 UBE2C LGALS8 MTMR3 PPP2R5A ADGRE3 GRIN2B EPOR TIMELESS IGHG1 PHF24 MKI67 TUBA8
LRRC14 RPS14 DDX4 RPL9 PCDHB12 TFDP1 ATG10 CHAF1A AKAP3 HNRNPA3P1 RPL32 RPS4X GTSE1 ABCC8 KHDRBS2 IKZF4 NUP188 OPRL1 AMELY ELP1 BIRC5 ART1 TP53TG5 THAP3 MRPS34
